CD248
Homo sapiens, Harmonizome dataset CM4AI KOLF21J CRISPRi Gene Perturbation Atlas

CD248 molecule, endosialin.  (NCBI Entrez Gene Database, 57124)

Set type: gene perturbation
Association: gene-gene perturbation associations by differential expression of gene A following perturbation of gene B
Measurement: gene expression by RNA-seq

Increased expression (216):
CST11, BTLA, SOX18, SKOR2, MTTP, KCNJ8, GFAP, MSC, FBLN7, TRPV6, FABP1, NXPH3, SPINK4, CD6, PDE6A, VTN, OR1I1, COLEC10, ALOX15, ENTHD1, CELF3, SPINK1, C9orf153, TMEM217, IL18R1,
SLC10A6, EMCN, NPB, CCDC83, KRTAP12-1, SCIN, PODN, GRM2, RTP4, PRR22, GSTT2, UBA7, CCDC38, S100A3, TMEM121, GNRH2, GNRHR, IL2RG, VCX, HMX1, DSPP, CIMIP2B, CLDN14, PNLIPRP2, MGAM,
TMIGD1, LEAP2, MUSTN1, DOK7, FCMR, ZAR1L, C3AR1, GIPC3, EPOP, SPMIP9, OR56B2, PRR20G, MAP3K4-AS1, CIMAP1B, LY6L, EZHIP, IHO1, SEPTIN12, IL1R1, OVOL1, LGALS7B, IFIT1B, COX7A1, TMEM229B, OR2A1,
OR2A25, P2RY8, GPR4, COX4I2, NXPE1, NXPE4, EDAR, SPDYE17, APOBEC4, NHLRC1, SCRT2, SCRT1, LDHAL6B, MEOX1, GOLGA6L4, LRP1B, FOLR1, IL1B, BEAN1, SPANXC, KLHL1, ADGRA1, EFCAB3, LCNL1, FCRLB,
SIGLEC15, RAD21L1, SI, KRTAP5-11, STAB1, CRHBP, PLA2G4D, IBSP, PRSS51, LCN9, HLA-DOB, VWA3B, DHH, SIAH3, EVPLL, GABRB1, CATIP, SLC31A2, CFAP47, CLEC4G, CLEC4C, C11orf16, ABTB1, PLET1, LAIR1,
LRRC19, IL21R, ACSM1, PRR15L, ITGAX, HTR4, SLC25A31, TEX36, AMDHD1, PPP1R3C, PGM5, PGPEP1L, TNMD, SERPINC1, ABI3, CNGB1, MAGEC3, SMPD2, PSORS1C1, CD226, GALNTL5, APOA1, CDH26, FCAR, PSG8,
AMER2, PLCL1, LAMP3, SP100, TRPM8, ADIRF, ERP27, KCNH3, APOL1, GPR149, BIN2, NPAS4, PICALM, SYCP3, ADAMTS16, TSPAN4, H3C8, PTPRM, NOL4, ACP3, SV2B, GABRR1, PLAAT3, CFAP119, MTERF1,
ASAP2, TMIE, UBA3, PROKR2, USP5, HEATR4, PPP1R12C, HERC5, THUMPD1, CDKL5, THNSL1, ERCC4, FLACC1, MYO1D, PIGA, GPN3, ACTN4, PKIA, GBA2, VPS35L, NCK1, ZNF568, SLC75A1, NOLC1, CREB1,
SETBP1, COBL, CFTR, RPIA, DHRS1, RHBDD3, PEX3, SLC38A1, JAKMIP3, LOXL3, ATP8B2, NEDD1, SLC25A14, ATP11A, ESYT2, PLS3

Decreased expression (110):
IGFBP3, PPP3R1, CYP3A5, FILIP1, KCTD21, SATL1, LECT2, C1QL3, MAGEB17, PRR19, PEX12, ARMC12, CCDC158, OR2A7, DNAI2, CPED1, REM2, RAMP3, SHC2, PCDHB4, ZBBX, AHSG, GREM2, DHDH, ADRB2,
RET, PXDC1, ZC3H11C, TERB1, IFI35, DNAI7, SDR42E2, PCDHA13, CCDC78, CCDC196, ADGRG3, PLEKHN1, GOLGA8H, GIPR, AQP4, UNC5CL, KRABD3, CCDC22, DPH1, CNTN3, NOL10, TSPOAP1, CLVS1, LEO1, IPCEF1,
HBS1L, SATB2, ZNF660, PCBP3, PPP6R2, AFF1, COX6B1, TYMS, PDGFRL, ANKZF1, AP1S3, DHDDS, FDFT1, ATRIP, SEC24D, CCDC28A, C1QTNF7, HIPK4, LOC107985101, GREB1L, DGKQ, DAPK2, FKBP3, YIF1A, ZBTB21,
NDUFA13, CHST1, ZNF284, ATAT1, RORB, MED21, FBXL6, IL13RA1, BCL11A, DPH2, ADPGK, TMCO6, C15orf61, NICOL1, SPDYE18, TSN, CLK2, CCDC93, CCDC51, IFNGR2, TATDN1, RGS14, C19orf44, FKBP14, RUVBL2,
POLR2H, HMOX1, UFC1, WDR59, PDCD4, ABCC8, LRIG2, BRPF1, SLC30A5, DOCK7
